PSME4
Homo sapiens, CM4AI KOLF21J CRISPRi Gene Perturbation Atlas, Harmonizome

Up-regulated genes (276):
ACKR5, ACSBG2, ADAMTSL5, ADARB1, ADGRA2, AKR1C8, AMER2, ANGPTL5, ANGPTL8, AOC1, APOBEC1, APOBR, ARHGAP22, ARHGDIB, ARHGEF6, ART1, ATF7IP2, ATOH7, ATP6V1B1, BLNK, BSND, BTBD16, C6orf62, C6orf89, CACNG1,
CCDC102B, CCDC126, CCDC198, CCDC27, CD68, CD8A, CDH11, CEACAM20, CELA2A, CERS3, CFAP107, CFAP119, CFAP184, CFP, CHRNA9, CIB1, CIMAP1D, CIRSR, CKAP2, CLDN34, CLEC18C, CMPK2, CNR1, CPEB4, CRTAM,
CRY2, CRYL1, CSTL1, CX3CL1, CYP3A4, DAO, DDX43, DEFB4A, DHRS11, DNER, DUSP9, ELK3, EMCN, EOMES, ERVW-1, EXD1, FAM180B, FAM181B, FAM216A, FBXL4, FCHSD2, FCRL5, FEZF2, FGF8, FGF9,
FGR, FIBIN, FMN1, FMN2, FMOD, FNDC1, FNDC7, FOLR1, FOSB, FOXC1, GALNTL6, GARRE1, GATA1, GDAP1L1, GIMAP8, GLT1D1, GMCL2, GNRHR, GOLGA6C, GP1BB, GPAT2, GPR141, GPRC5A, GRM7, GSTM5,
GSTO1, GYPB, H3-5, H3C14, HAVCR1, HBE1, HBZ, HHEX, HMOX2, HMX1, HNRNPA2B1, ICAM2, IFT140, IFT52, IL12RB1, IL19, INTS2, IP6K3, ITGA8, ITGAX, ITGBL1, JADE1, JAK1, KIAA2012, KLC3,
KRT20, LAIR1, LCN10, LCN2, LCN9, LCT, LIPE, LMBR1, LMOD2, LMX1A, MAGEA2, MEIG1, MFAP4, MGAT5B, MMP21, MORC1, MPPED1, MS4A13, MS4A4E, MTCL1, MUC1, MUC21, MYF5, MYL2, MYLK2,
NCR3, NLRP8, ODF1, OIT3, OLIG2, OR1F1, OR5H2, OSTN, P2RY6, PABPC1L2B, PAK5, PASD1, PAX6, PCMTD2, PCP4L1, PDCL2, PDE6G, PDYN, PF4V1, PGR, PI16, PITX3, PKD1L1, PLAAT1, PLVAP,
PLXNA3, PMPCA, PNLDC1, PNPLA8, POPDC2, POU3F2, PPP1R15A, PRSS36, PRSS53, PSME3IP1, PTP4A1, RAB29, RAPSN, RBFOX1, REEP1, RFX6, RHCG, RLBP1, RNF222, RNGTT, RPEL1, RRP12, RTL5, SAP130, SAT1,
SCN2B, SCNN1B, SDR42E2, SELPLG, SERINC4, SERPINA6, SEZ6L, SH3BGRL, SH3TC1, SIGLEC9, SLC16A2, SLC46A2, SLC4A1, SLC5A8, SMYD1, SOSTDC1, SOX30, SPACA6, SPATA31F3, SPATS1, SPDEF, SPDYE2B, SPINK9, SPINT3, SRPK3,
ST18, STING1, STRIT1, SUPT5H, TAOK1, TBCD, TBP, TBX22, TCF21, TDRD10, TDRD6, TENT5D, TERT, TEX13B, THSD8, TJP1, TLE7, TM2D2, TMEM217, TMEM276-ZFTRAF1, TMEM72, TMPRSS4, TMPRSS6, TOPAZ1, TPRX1,
TRPV5, TSSK4, TTC7B, TTC9B, TUBA8, TYR, UBXN10, UROC1, USP16, VMO1, VWC2L, WEE2, WFDC9, WNT7B, WT1, ZAR1L, ZC2HC1A, ZG16B, ZNF10, ZNF141, ZNF300, ZNF467, ZNF665, ZNF776, ZP2,
ZPLD1
